SMIM1
Homo sapiens, CM4AI KOLF21J CRISPRi Gene Perturbation Atlas, Harmonizome

Up-regulated genes (218):
RTP3 SCRT2 HMGB4 CTNNA2 NEU4 CXCR2 RPA4 PCDHA3 MLN GJC2 JUP LYG1 UCK2 H4C14 ROBO4 ZNF366 NPIPA8 CAPN8 MT1H IFIT2 ZNF680 TBATA RNASE1 CYP3A43 RBM24
ZBTB16 PIK3R6 PGS1 SLAIN2 ODF4 ZAR1 DRC5 MICU2 TCEAL4 MSX1 GJB5 CFAP206 LRG1 GBP6 NEXMIF DHRS2 AKR1C2 TPPP MAG FAM228A CHST5 SH2D3A PROP1 GJA10 LOC124903233
MESP1 TXNIP HMGN1 VXN MTARC1 GPR61 PABPC1L2B CD99 PHEX MS4A3 RNF133 MTTP ASDURF FBXO40 OR52H1 RAB39B PCDHGA4 UTS2R LONRF3 MCMBP CD86 ANGPTL5 COX7A1 SPMIP2 PCDHGA11
PRM1 ERICH6B FZD2 AMER2 PKLR WDR64 MYLIP ANGPTL3 HPR BRDT IP6K3 COG6 CD6 CRYGB EFCAB9 ADGRA1 RASL11A TRIM24 LECT2 EPN3 BTNL2 GRIN1 SDR16C5 ERFL MT1M
OR9A4 PTPN22 TMPRSS11F TMEM88 FAM178B ASIC4 ZNF782 ADGRE1 NRSN1 CIMAP1B ETDC SPNS1 PTGER2 ECM1 CFAP97D2 EFHD2 NCAPG C2CD4D TEX38 UCN LY6L CD164L2 ASB15 PNLDC1 RAET1E
ASMT IL17B FIBIN ANKRD2 OR56A4 TIPARP REM2 LRRC42 VPS25 TUBA1C TKTL1 CCL27 SPMAP1 EEF1AKMT4 KCNQ1 HHEX RGSL1 TMEM176A ZBED6 PCDHB10 WRAP53 DSG3 IDH3B GIMAP2 DEFB109B
SUCLG2 MRPL41 GRSF1 GBP4 LRRD1 ZNF628 ASZ1 FUOM TUBA3D TOP3A LY6G6D MT1A EGR3 CD63 DMRT3 RSPH10B NTRK2 TMF1 OLAH SRMS PDF SERTM2 PLA2G2C HAMP REM1
ANKRD53 SASH3 CDCA4 CXCR3 UAP1L1 ERVMER34-1 PCDHGA3 PPP1R3A SVOP NUTM2A ALX1 VSIR SIRPD SLC6A13 GPRASP1 SLC16A11 PRSS55 C1QL3 CCDC22 AOC1 LGALS14 EPO ERVV-1 CES4A USP51
UPK3BL2 VCX PCDHB4 TEKT2 DOCK2 SHISA8 RTL9 GPATCH3 THOC3 ASCL3 CCL25 MTF2 CDKN2A GNLY OR56A1 RAMP3 CTAGE4 ZAR1L
